Gene list: Verteporfin_NCI-H596
Species: Homo sapiens
Database: Harmonizome dataset Tahoe Therapeutics Tahoe 100M Perturbation Atlas
Description: Verteporfin perturbation in NCI-H596 cell line (Tahoe Therapeutics)
Set type: drug perturbation
Association: gene-drug perturbation associations by differential expression of gene following drug perturbation
Measurement: gene expression by RNA-seq

Increased expression (100):
NALF1, PDE4D, PITPNC1, EFNA5, SEMA3A, LIMCH1, HSP90AA1, SYT1, FOXK2, PSD3, CANX, TAS2R14, RASSF8, P4HB, SERPINE1, FAM117B, EIF3A, LIMS1, BASP1, RPLP1, MYCBP2, MAP4K4, SMARCC1, CDH13, IGFBP3,
ACIN1, RABGEF1, VPS13B, MBD5, ATP1B1, OSMR, PEG10, ITGB1, PDE10A, FAT1, HMGA2, PTGS2, NUCKS1, TBC1D22A, TPR, PLOD2, GBE1, ANKRD12, RPL37A, BPTF, RPS8, VCL, SPTBN1, RLF, ZNF292,
ZBTB20, SLC5A3, SBF2, NCOR1, PHF21A, NAV1, CTNNA1, LAMC1, YWHAE, FLNB, HIVEP2, ZNF148, UBE2E2, LOC112694756, GNAS, LUC7L3, RAB10, PRELID2, GRB10, RPS19, CD2AP, RPL17-C18orf32, MYOF, PGK1, HNRNPH1,
RPS27A, RPS3, SMG6, DNAJC5, HNRNPA1, TENM3, UACA, PHLDA1, PPP6R3, MBNL2, RPL26, FN1, MACF1, ENO1, CRIM1, RPLP0, ZC3H11A, ERRFI1, PPP3CA, NPAS2, PTBP3, KDM4C, DCBLD2, HSPA9, AFF4

Decreased expression (100):
ERO1A, PTK2, GAPDH, VIM, NDRG1, OGA, ANKRD11, GOLGA4, TPM3, FMNL2, LAMB3, STC1, B2M, SLC38A1, FNDC3B, SLC25A37, HSP90B1, PAN3, KMT2E, GLS2, CAPZB, HSPA5, MEF2A, NCOA3, SKP1,
RPS16, CNOT2, SPAG9, LOXL2, AHNAK, BNIP3L, H3-3B, ITGA6, EZR, RBM25, TPI1, FOSL1, SEPTIN2, KDM6A, TBL1XR1, KCNMA1, IER3, RAB6A, HNRNPU, WDPCP, USP8, ATRX, SMYD3, EP400, RAPGEF2,
CAMTA1, CXCL8, STK24, NPM1, OXSR1, TOP1, MARCHF6, RPL35A, HELZ, SND1, WWTR1, ROBO1, GCLC, ASH1L, CTNND1, ZMYND8, CD55, RNF145, ANKHD1, GGNBP2, RHEB, PABPC1, POTEF, GLG1, MSN,
COPA, RAB2A, SLC2A3, VMP1, SMCHD1, HOOK2, NPEPPS, ERBIN, ELF2, TMTC2, IPO7, MYO6, APLP2, UVRAG, FBXO34, GARS1, ASAP1, DOCK5, RAD21, PTPRJ, RAP1B, PNRC1, TMSB10, ROBO2, P4HA1
